tretinoin-6243
Homo sapiens, Harmonizome dataset CMAP Signatures of Differentially Expressed Genes for Small Molecules

Set type: small molecule perturbation
Association: gene-small molecule associations by differential expression of gene following small molecule perturbation
Measurement: gene expression by microarray

Increased expression (98):
- ABCA7 (ATP binding cassette subfamily A member 7)
- ABCC3 (ATP binding cassette subfamily C member 3)
- ADAM8 (ADAM metallopeptidase domain 8)
- AGT (angiotensinogen)
- AKR1C3 (aldo-keto reductase family 1 member C3)
- ALDH3B1 (aldehyde dehydrogenase 3 family member B1)
- APOBEC2 (apolipoprotein B mRNA editing enzyme catalytic subunit 2)
- APPBP2 (amyloid beta precursor protein binding protein 2)
- ARHGDIB (Rho GDP dissociation inhibitor beta)
- ATP2A3 (ATPase sarcoplasmic/endoplasmic reticulum Ca2+ transporting 3)
- BDKRB2 (bradykinin receptor B2)
- BIRC3 (baculoviral IAP repeat containing 3)
- BTG2 (BTG anti-proliferation factor 2)
- CACNA1D (calcium voltage-gated channel subunit alpha1 D)
- CASP9 (caspase 9)
- CAVIN1 (caveolae associated protein 1)
- CCKAR (cholecystokinin A receptor)
- CDH5 (cadherin 5)
- CEACAM6 (CEA cell adhesion molecule 6)
- CRELD1 (CRELD disulfide isomerase 1)
- CRISPLD2 (cysteine rich secretory protein LCCL domain containing 2)
- CRY2 (cryptochrome circadian regulator 2)
- CRYGC (crystallin gamma C)
- CSF1R (colony stimulating factor 1 receptor)
- CYP26A1 (cytochrome P450 family 26 subfamily A member 1)
- CYP26B1 (cytochrome P450 family 26 subfamily B member 1)
- CYP2R1 (cytochrome P450 family 2 subfamily R member 1)
- DDIT4 (DNA damage inducible transcript 4)
- DESI2 (desumoylating isopeptidase 2)
- DHRS3 (dehydrogenase/reductase 3)
- DRD1 (dopamine receptor D1)
- ELF3 (E74 like ETS transcription factor 3)
- EPAS1 (endothelial PAS domain protein 1)
- EPB41L1 (erythrocyte membrane protein band 4.1 like 1)
- FAM174B (family with sequence similarity 174 member B)
- FAM30A (family with sequence similarity 30 member A)
- GDPD5 (glycerophosphodiester phosphodiesterase domain containing 5)
- HERC6 (HECT and RLD domain containing E3 ubiquitin protein ligase family member 6)
- HMOX1 (heme oxygenase 1)
- HOXA1 (homeobox A1)
- HOXA4 (homeobox A4)
- HOXA5 (homeobox A5)
- HOXC13 (homeobox C13)
- ID1 (inhibitor of DNA binding 1)
- KCNS1 (potassium voltage-gated channel modifier subfamily S member 1)
- KLHL29 (kelch like family member 29)
- KMT5A (lysine methyltransferase 5A)
- L3MBTL1 (L3MBTL histone methyl-lysine binding protein 1)
- MAP2K7 (mitogen-activated protein kinase kinase 7)
- MAP4K2 (mitogen-activated protein kinase kinase kinase kinase 2)
- MAPK8IP3 (mitogen-activated protein kinase 8 interacting protein 3)
- MEG3 (maternally expressed 3)
- MOCS1 (molybdenum cofactor synthesis 1)
- NDUFA5 (NADH:ubiquinone oxidoreductase subunit A5)
- NEAT1 (nuclear paraspeckle assembly transcript 1)
- NIPAL2 (NIPA like domain containing 2)
- NMT2 (N-myristoyltransferase 2)
- OPN3 (opsin 3)
- PATJ (PATJ crumbs cell polarity complex component)
- PATZ1 (POZ/BTB and AT hook containing zinc finger 1)
- PBX2 (PBX homeobox 2)
- PFKFB3 (6-phosphofructo-2-kinase/fructose-2,6-biphosphatase 3)
- PHLDA1 (pleckstrin homology like domain family A member 1)
- PIGC (phosphatidylinositol glycan anchor biosynthesis class C)
- PLA2G10 (phospholipase A2 group X)
- PRKCD (protein kinase C delta)
- PRMT2IP (PRMT2 interacting protein)
- PRSS50 (serine protease 50)
- PTGES (prostaglandin E synthase)
- PTGS1 (prostaglandin-endoperoxide synthase 1)
- RAP1GAP (RAP1 GTPase activating protein)
- RGS16 (regulator of G protein signaling 16)
- RPLP2 (ribosomal protein lateral stalk subunit P2)
- RTEL1 (regulator of telomere elongation helicase 1)
- SCN1B (sodium voltage-gated channel beta subunit 1)
- SCNN1A (sodium channel epithelial 1 subunit alpha)
- SEMA3B (semaphorin 3B)
- SIK1 (salt inducible kinase 1)
- SLC44A1 (solute carrier family 44 member 1)
- SLC5A1 (solute carrier family 5 member 1)
- SLC6A20 (solute carrier family 6 member 20)
- SLC7A1 (solute carrier family 7 member 1)
- SLC7A11 (solute carrier family 7 member 11)
- SMAD3 (SMAD family member 3)
- SOX9 (SRY-box transcription factor 9)
- STAB2 (stabilin 2)
- STRA6 (signaling receptor and transporter of retinol STRA6)
- TBC1D1 (TBC1 domain family member 1)
- TGFBI (transforming growth factor beta induced)
- TIMP3 (TIMP metallopeptidase inhibitor 3)
- TNFAIP2 (TNF alpha induced protein 2)
- TRAK1 (trafficking kinesin protein 1)
- TRANK1 (tetratricopeptide repeat and ankyrin repeat containing 1)
- TSC22D3 (TSC22 domain family member 3)
- TSKU (tsukushi, small leucine rich proteoglycan)
- USB1 (U6 snRNA biogenesis phosphodiesterase 1)
- VCL (vinculin)
- WDR62 (WD repeat domain 62)

Decreased expression (98):
SLC27A6, HGSNAT, ECHDC3, KCTD15, DDAH1, FKBP5, ENTPD5, TRPS1, PARD6A, ZXDC, RMND1, ZNF430, LYPD3, NAA38, PHLDA3, MT1HL1, MRPL2, PLEKHA5, ZNF586, NR1D2, CROT, LRFN4, KLHL36, ACTR3B, AGL,
PIGZ, RPS6KA3, C3orf52, NDC80, B3GALNT1, MINDY3, DNMBP, MAGEF1, C21orf91, TMEM168, SSBP2, C1orf115, EVPL, KIF14, PAGR1, EGR3, SMAD7, METTL25B, EPN3, IGSF3, COBL, BRINP3, ISG15, APPL1, RWDD2A,
LIN37, MFSD12, APH1B, IRF7, TPST2, FBXW12, ODR4, STK16, MINPP1, PIMREG, ASPHD1, H2AC6, TESK2, SALL2, RAB8B, BMERB1, LMNB1, MAP9, CAMTA1, RHOB, VAV3, CFD, CLK4, C5, LRRC37A2,
PAFAH1B2, DRC4, METTL16, HOXC6, ARMCX1, PKIA, HOOK1, ARID5B, ERO1A, OXTR, MTNAP1, ARHGAP45, PYGB, CAPN15, STEEP1, CCDC15, CA2, AGR2, PODXL, DKK1, CHMP7, GNA12, SPIN1
